Organism: Homo sapiens
Source: Enrichr library LINCS L1000 Chem Pert
Set type: genes differentially expressed after treatment with a drug or compound
Resource: https://clue.io/

Up-regulated or higher (109):
ADA, ADAM11, ADH5, ADRA2A, ADRA2B, AK2, AKAP8L, AKAP9, APBA1, APOE, APPBP2, ARHGAP19, ARHGAP33, ARHGAP35, ARID1A, ARIH1, ATP1A1, ATP5MJ, AURKA, BAP1, BIRC3, BMP10, BSPRY, BTD, C11orf71,
CACNA1B, CALM3, CALU, CASP6, CAST, CCDC59, CCL25, CD44, CD93, CHAF1B, CILP, CLDN15, CLEC16A, CRLF3, CYP2R1, CYP51A1, DEFB1, DICER1, DMWD, EN1, EPHX2, EPOR, ESR1, FN1, FNBP1,
FOXC2, GOLGA2, GTF2E2, HNF4G, HOMER2, HSP90B1, HSPG2, HSPH1, HTATSF1, IER3, IGF1R, IGHM, INVS, IPO9, ITGB4, JMJD7, KIF25, KIF5C, KLHL21, LAMA1, LDB3, LSM14A, MAP2K2, MEIS3P1, MELK,
MTMR7, NBR1, NCR3, NOX4, NPR2, NPTN, NPTX1, NREP, NRXN2, PAGR1, PAX8, PHGDH, PKLR, PRCP, PRKCI, PSIP1, PTK2B, PTPRF, RER1, RFPL2, RITA1, RNF34, SLC14A2, SNX6, TAOK1,
TCP10L, TCP10L3, TMEM97, TRPM3, UBE2C, UBQLN2, WNT7A, WSB2, ZNF586

Down-regulated or lower (66):
- ACSL3 (acyl-CoA synthetase long chain family member 3)
- ADAM3A (ADAM metallopeptidase domain 3A (pseudogene))
- AKAP1 (A-kinase anchoring protein 1)
- AKR1C1 (aldo-keto reductase family 1 member C1)
- AP4E1 (adaptor related protein complex 4 subunit epsilon 1)
- APOC4 (apolipoprotein C4)
- ARHGAP25 (Rho GTPase activating protein 25)
- ARHGAP35 (Rho GTPase activating protein 35)
- ARMH3 (armadillo like helical domain containing 3)
- ASAP3 (ArfGAP with SH3 domain, ankyrin repeat and PH domain 3)
- ASGR2 (asialoglycoprotein receptor 2)
- ASMT (acetylserotonin O-methyltransferase)
- ASS1 (argininosuccinate synthase 1)
- ATF6 (activating transcription factor 6)
- ATP6V1D (ATPase H+ transporting V1 subunit D)
- ATXN7L1 (ataxin 7 like 1)
- BDH2 (3-hydroxybutyrate dehydrogenase 2)
- BHLHE40 (basic helix-loop-helix family member e40)
- BNC2 (basonuclin zinc finger protein 2)
- BRCA2 (BRCA2 DNA repair associated)
- BUB1 (BUB1 mitotic checkpoint serine/threonine kinase)
- C1GALT1 (core 1 synthase, glycoprotein-N-acetylgalactosamine 3-beta-galactosyltransferase 1)
- CACNB1 (calcium voltage-gated channel auxiliary subunit beta 1)
- CACYBP (calcyclin binding protein)
- CALM1 (calmodulin 1)
- CALM3 (calmodulin 3)
- CARMIL1 (capping protein regulator and myosin 1 linker 1)
- CCL18 (C-C motif chemokine ligand 18)
- CCT3 (chaperonin containing TCP1 subunit 3)
- CDC14B (cell division cycle 14B)
- CDK2 (cyclin dependent kinase 2)
- CHD3 (chromodomain helicase DNA binding protein 3)
- CHN2 (chimerin 2)
- CLEC1B (C-type lectin domain family 1 member B)
- CLIC4 (CLIC family member 4)
- CMA1 (chymase 1)
- COL8A1 (collagen type VIII alpha 1 chain)
- COPB2 (coat protein complex I subunit beta 2)
- CSNK2A2 (casein kinase 2 alpha 2)
- CSTF1 (cleavage stimulation factor subunit 1)
- DAAM2 (dishevelled associated activator of morphogenesis 2)
- DHRS12 (dehydrogenase/reductase 12)
- DHRS2 (dehydrogenase/reductase 2)
- DICER1 (dicer 1, ribonuclease III)
- DSP (desmoplakin)
- DUSP3 (dual specificity phosphatase 3)
- EFNA4 (ephrin A4)
- ERMP1 (endoplasmic reticulum metallopeptidase 1)
- EVA1B (eva-1 homolog B)
- FBXO11 (F-box protein 11)
- FEM1B (fem-1 homolog B)
- FN3K (fructosamine 3 kinase)
- GABRA4 (gamma-aminobutyric acid type A receptor subunit alpha4)
- GPR161 (G protein-coupled receptor 161)
- GYG1 (glycogenin 1)
- HACD3 (3-hydroxyacyl-CoA dehydratase 3)
- HDGFL3 (HDGF like 3)
- KDSR (3-ketodihydrosphingosine reductase)
- NFKB2 (nuclear factor kappa B subunit 2)
- NRIP1 (nuclear receptor interacting protein 1)
- PLS1 (plastin 1)
- PSME1 (proteasome activator subunit 1)
- SOCS2 (suppressor of cytokine signaling 2)
- TIMM17B (translocase of inner mitochondrial membrane 17B)
- TXNDC9 (thioredoxin domain containing 9)
- ZNF91 (zinc finger protein 91)

Gene list: CPC019 PC3 24H-BRD-K96076993-10.0
